Fmrp-Associated Mov10 Antagonizes Mirna-Mediated GSE50499 1
Homo sapiens, Enrichr library RNAseq Automatic GEO Signatures Human

Study: GSE50499
Set type: genes differentially expressed between conditions of a GEO RNA-seq study

Up-regulated or higher (250):
SRRT, NID1, RETREG2, TTC38, TPH2, PIAS4, ACSBG1, TEX261, NOP2, NAT10, CABLES1, BTBD6, FAM153B, EI24, PRPF8, EIF4G2, ECE1, DPP9, RRS1, DHX37, NBPF19, EIF4G1, ETV7, ZFR, RP11-10O17.1,
MYL6, XPO5, SELENON, NFKB1, PPP4R1, FTL, MYH9, GBP2, KMT5A, ATP6AP1, CLPTM1, PPP1R10, CAD, DNAH3, YKT6, TPRXL, ICMT, MT-ND2, HSPA8, CTSD, SQSTM1, MTND1P23, HNRNPM, CEACAMP10, IRAK1,
ARL2BP, TRPV1, MED29, SF3A1, GADD45B, CHPF2, CHM, GNA11, CD320, PCNT, SRSF6, CHAMP1, AARS2, LANCL2, NBPF10, PLAGL2, METTL1, CERK, HDGF, MTND2P28, POMT2, ZACN, GTF3C6, KDM2A, DHX33,
DHX9, EMC10, APLP2, TNRC18, ZNF80, ZDHHC11, BRPF3, PEPD, PRPF3, SEPTIN2, DHX34, RXRA, GBA1, ELOA, URB1, UTP14A, PRKAR1B, DNAH1, MT-ATP8, RFPL4A, PAFAH2, LMX1B, SUPT6H, AMH, STMN3,
POFUT1, GTF2H1, RBM19, FOXM1, GLYR1, MYBBP1A, HOXA3, NPC1, NXF1, CANT1, LRPAP1, FAF2, GANAB, CH507-9B2.4, MT-ND6, BSG, YBX1, MRPS7, SF3B3, STS, RP11-1212A22.4, CTNNB1, MTOR, KIAA2012, WASHC2C,
NBPF20, GRN, CALR, CIZ1, WDR77, ARPC4, MBD6, FNTB, MT-CO2, AC138969.4, P2RY11, ADH1C, ADI1, FOSB, KPNA2, NPIPB3, UTP20, SLC25A13, NPIPB5, CCDC97, MT-ND3, ARC, FGFR3, CDK2AP1, NBPF14,
APMAP, ADAM8, NUP188, PFAS, CCDC86, NOMO1, TMEM127, BRD4, SRCAP, NOP14, XRCC6P1, ZMPSTE24, CHD3, RYR2, BCOR, SRM, UBTF, ACTBL2, IPO4, ARL6IP1, ZC3H4, NME1, GPATCH4, MAGT1, AC240274.1,
SKI, WDR1, DHRS2, KIF3B, LARS2, MT-CYB, ACTA2, SGPL1, UBE2F-SCLY, NCOA5, NRBP1, ANKRD52, TXNDC5, PPAN, TATDN2, POLR1A, ABCF2, FAM13B, LMNB2, F13B, RBM3, L3MBTL2, ZNF503, CYP27B1, CTSA,
INO80, SLC36A1, SZRD1, H4C8, HBG2, GLI2, BCAP31, MANEAL, BAX, SLC35B2, FOS, CCT3, KDM3A, P4HB, TFIP11, SAMHD1, EIF4A3, ALG1, UBE3B, MT-ATP6, SPRING1, MT-ND5, HS6ST2, SLC46A1, VPS33A,
NPIPA1, ECHS1, PSAP, FKRP, PSMD2, ATMIN, SNAPC4, RPN2, RNF40, MT-ND1, HERC2P9, POLR3H, EGR1, TSC2, DHCR24, HIRA, NBPF12, UBAP2L, DNAJC11, ODC1, STAG1, PPT1, EPC1, STPG4, PTTG1IP

Down-regulated or lower (250):
EPB41L5, LANCL1, SHOX2, NHSL2, JAK3, CLMN, PRKCH, ZNF8, PAK3, MLLT11, ARHGAP20, ARRDC3, CDH1, RPS6KA5, TNNT1, EFEMP1, GPC6, CLDN12, TMED8, AKNA, UBE2L6, RAP1A, SYT16, ULBP2, ETV1,
PROCA1, FAM131B, MAGEF1, ABCA1, PRSS23, DEPTOR, LINC02210, DNAJB1, ZNF555, INSIG1, TMEM41B, MRC2, CREB3L2, TSHZ2, H1-2, SEPTIN3, BEND4, MEIOC, GCH1, UBE2E2, HSPA1A, JAM3, ABCG1, RHOBTB1, TRPS1,
PRKAR2B, RSRC1, FAM117B, ZNF121, BTNL9, RASA4, MAT2B, GPAT4, SULT1C4, GRAMD1C, BSPRY, EIF2S1, COQ2, MAGED4B, PLPPR3, EEF1A2, SLC37A3, F2RL1, NSUN5P1, HMGCS1, NR1D1, CPEB4, FUT1, ZNF514, LRRC4B,
KCTD12, VGLL3, ASNS, IFI16, SMIM14, MELTF, JKAMP, MMP2, SUCO, NEURL1B, SH3BGRL, CBX3, GDF7, RASSF9, QPRT, NDRG4, GPD1L, GXYLT2, TTC39B, DIXDC1, TMEM150C, JCAD, MAP1B, CDC42EP3, SPMIP5,
GIPC3, SLC35G2, INPP4B, NEMP1, CCND2, ZFP28, TLCD5, RP6-24A23.6, SOX5, H1-0, RCOR2, ASMTL, RAB3B, PAQR8, GPR63, SNAP91, PAQR5, SDHAF4, PURA, ZNF738, WIPI1, FAM8A1, RNF152, HADH, CCND1,
MBP, FILIP1, ATF7IP, NBDY, RBM24, CDYL2, SESN3, TSLP, MOV10, ZC3H6, GCNT2, ZNF891, RBM11, LTBP1, WNT3, PNMA2, SULF1, TSC22D3, CA2, NFATC4, LARP6, TRIB3, PLAU, RCAN2, TFCP2L1,
RAD23A, SLC7A11, ARK2C, DEPP1, YPEL5, TCF24, DUSP4, TMEM35A, FEZ1, RP1-152L7.5, UBE2T, KCNJ2, SLC25A29, ALDH1A3, F2R, TDRP, SLC25A27, ZBTB37, SAT1, ITPR3, TRIM2, PLEKHH2, BTN2A2, HSPA6, ELAVL2,
ARRDC4, COL14A1, GDNF, ZNF736, HSPB8, ASCL1, SOX11, SLC2A12, SRGAP2C, RGS16, EXPH5, G3BP1, SEPTIN8, WIPF1, CACNA1G, IRS4, RIMS3, ERBB3, NUCKS1, OVOS2P, HES5, SLC37A4, CRABP2, ARG2, NOL4L,
GPRIN3, SMIM10L2A, SHANK1, EML2, CSRNP3, SYNE3, POU4F1, DLG3, LPCAT4, BASP1, TEAD2, TBC1D1, ABAT, SYT15, SLFN5, INHBE, CREBRF, RAB26, AKT3, BMPR2, SERTAD2, HAPLN3, CBX5, SAMD5, CTH,
STUM, MSMO1, ALDH1L2, IFITM1, NPNT, GRAMD2B, CHAC1, DCHS1, PPP1R3C, ELOVL6, PADI2, HSPA1B, MAPKAP1, TRIM6, IVNS1ABP, IGIP, RDM1, CD24, P2RY1, SULT1C2, GNAZ, GFOD1, ADAMTS1, NGEF, GAN
